Gene set: INO80
Species: Homo sapiens
Database: Harmonizome dataset CM4AI KOLF21J CRISPRi Gene Perturbation Atlas
Description: INO80 complex subunit. This gene encodes a subunit of the chromatin remodeling complex, which is classified into subfamilies depending on sequence features apart from the conserved ATPase domain. This protein is the catalytic ATPase subunit of the INO80 chromatin remodeling complex, which is characterized by a DNA-binding domain. This protein is proposed to bind DNA and be recruited by the YY1 transcription factor to activate certain genes. Alternative splicing results in multiple transcript variants. [provided by RefSeq, Aug 2013] (NCBI Entrez Gene Database, 54617)
Set type: gene perturbation
Association: gene-gene perturbation associations by differential expression of gene A following perturbation of gene B
Measurement: gene expression by RNA-seq

Increased expression (256):
TMEM176B GABRA4 GYPB GPR25 ALPK2 CA1 UBE2U GCKR NOTUM PRSS36 OC90 FAM90A1 KCNJ4 AADACL4 TSGA13 EPPIN TNNI2 ZNF467 OR2B6 SLC4A9 PNMA5 CASP4 SIRPB2 GJB5 S100A1
TMEM121 FGF9 PCDHGA11 GPR78 RHOJ FXYD3 AMPD1 IRX1 LOXL4 POPDC2 AOC1 NR4A2 OR6J1 KIAA1755 ABI3BP MRO TREML1 BFSP2 TAS2R13 TRPC5OS AVP MYO16 THSD1 ETV2 MMP12
FAM240A OR10H1 PROP1 C2orf72 CCER2 KRT81 TMPRSS6 USP46 CYLC1 ASB5 TMEM190 MT3 H3-5 CFAP65 C1orf202 TMA7B H4C12 AKR1C8 TEX13C PPDPFL H2BW1 CBLIF DEPP1 HTD2 DDTL
ATP2B3 NDRG1 CFHR4 FAM90A26 UPK3B FGF21 SLC5A7 SLC5A1 WDR87 OR52A5 SLC16A11 ATG2B FRMD7 SPMIP10 S100P EXOC3L1 PIWIL1 PRRT4 SIM2 LIX1 MAG POMP PCDHA7 SLFN14 NANOS3
FNDC8 C16orf78 TREH CDH10 ALDH3B2 PCDHGA2 APBB1IP THBD FOXE1 ALOXE3 SLC6A13 HKDC1 WFDC9 KCNK7 RGS11 NLRC3 RAD51AP2 PCP2 CYP2A6 SCML4 TIGD3 INHA CCL16 BCO1 OR8J1
TM4SF19 CLEC18B C1orf185 IFT56 TTC24 MB SIDT1 CRTAM GPR150 TCAP CTSS VWA7 KLK15 SLCO2B1 FGR ANKRD55 TPPP3 B4GALNT1 TMEM31 GPR68 TRHR TFAP2B ABCA10 RGR BIN2
CLCNKB PTGDR FCN3 BOLL C10orf90 OR13A1 PDCD1 POTEJ GH1 PXT1 LRRC32 ANGPTL6 ASAH2 TMEM86A HS3ST6 CETP HSF2 RUSC2 SEC23IP CFL1 DENND1C ARHGEF35 SLBP STAT5A SNRPD1
ALS2 FBXL14 CARD6 RABEP2 CCDC68 MACROD1 GPR18 ZNF69 RRH CDC45 CHERP ATP5MG ABCE1 MSRB3 AKNA RMP24 ECT2 LGMN PLEKHG1 SPDYE3 MRPS31 EPN2 KIF23 GAS2L3 DIXDC1
PPM1G SNRPF CCNI NOC3L RNF138 TENM2 OGG1 PAM16 NME6 ODAD3 RRP12 MTHFD1 WDR35 SLC35A3 CFAP97 LAT2 CHEK1 NR1I2 C17orf114 SLITRK3 SPMIP6 NIF3L1 SPDYE10 WDSUB1 NEIL2
VHL RNF181 SAP130 C3orf70 NAP1L1 RAB4B MAD2L1 DUSP6 TMED4 POLR2I TRIM16 ROBO2 TCEAL5 CYC1 MIA2 MAD2L1BP MRPS21 EFNB2 CENPE MDP1 RPL37A COX6C NDUFC2 PRKRA POP4
JAM3 POLR2H SF3B1 PIAS3 MAPK1IP1L NDUFAF1

Decreased expression (148):
- RNF41 (ring finger protein 41)
- CSRNP3 (cysteine and serine rich nuclear protein 3)
- LRP6 (LDL receptor related protein 6)
- XG (Xg glycoprotein (Xg blood group))
- ATP2C2 (ATPase secretory pathway Ca2+ transporting 2)
- PYDC1 (pyrin domain containing 1)
- PDE3A (phosphodiesterase 3A)
- POU3F4 (POU class 3 homeobox 4)
- GLS2 (glutaminase 2)
- XPO7 (exportin 7)
- FMO5 (flavin containing dimethylaniline monoxygenase 5)
- COL8A1 (collagen type VIII alpha 1 chain)
- RUMY2 (RUMY family member 2)
- NPPC (natriuretic peptide C)
- CDC42EP1 (CDC42 effector protein 1)
- CASTOR1 (cytosolic arginine sensor for mTORC1 subunit 1)
- CD247 (CD247 molecule)
- MSL1 (MSL complex subunit 1)
- RGS9 (regulator of G protein signaling 9)
- MYCN (MYCN proto-oncogene, bHLH transcription factor)
- IGFBP6 (insulin like growth factor binding protein 6)
- SH3BGRL (SH3 domain binding glutamate rich protein like)
- SLITRK5 (SLIT and NTRK like family member 5)
- SIX3 (SIX homeobox 3)
- LAMP3 (lysosome associated membrane protein 3)
- RERGL (RERG like)
- OR2A7 (olfactory receptor family 2 subfamily A member 7)
- PCDHB10 (protocadherin beta 10)
- GPR61 (G protein-coupled receptor 61)
- C5AR1 (complement C5a receptor 1)
- ACP7 (acid phosphatase 7, tartrate resistant (putative))
- DND1 (DND microRNA-mediated repression inhibitor 1)
- FAT2 (FAT atypical cadherin 2)
- MOG (myelin oligodendrocyte glycoprotein)
- SLC15A1 (solute carrier family 15 member 1)
- VSTM2L (V-set and transmembrane domain containing 2 like)
- PLXDC1 (plexin domain containing 1)
- EOLA1 (endothelium and lymphocyte associated ASCH domain 1)
- NRROS (negative regulator of reactive oxygen species)
- IGFL4 (IGF like family member 4)
- ADAMTSL2 (ADAMTS like 2)
- MOB3C (MOB kinase activator 3C)
- IL23A (interleukin 23 subunit alpha)
- DUSP26 (dual specificity phosphatase 26)
- ARHGAP15 (Rho GTPase activating protein 15)
- PDF (peptide deformylase, mitochondrial)
- CRHR2 (corticotropin releasing hormone receptor 2)
- PCDH19 (protocadherin 19)
- SLC11A1 (solute carrier family 11 member 1)
- GTSF1 (gametocyte specific factor 1)
- OR56A4 (olfactory receptor family 56 subfamily A member 4)
- C1QTNF1 (C1q and TNF related 1)
- PPP1R36 (protein phosphatase 1 regulatory subunit 36)
- REEP4 (receptor accessory protein 4)
- JCAD (junctional cadherin 5 associated)
- NOS1 (nitric oxide synthase 1)
- NPY1R (neuropeptide Y receptor Y1)
- VPS37B (VPS37B subunit of ESCRT-I)
- SCAND1 (SCAN domain containing 1)
- PWWP2A (PWWP domain containing 2A)
- CCDC180 (coiled-coil domain containing 180)
- MDH1B (malate dehydrogenase 1B)
- ANKLE1 (ankyrin repeat and LEM domain containing 1)
- KRT18 (keratin 18)
- GHRHR (growth hormone releasing hormone receptor)
- MTDH (metadherin)
- SHC2 (SHC adaptor protein 2)
- TIFA (TRAF interacting protein with forkhead associated domain)
- AQP5 (aquaporin 5)
- ERBB2 (erb-b2 receptor tyrosine kinase 2)
- AKAP6 (A-kinase anchoring protein 6)
- TAP1 (transporter 1, ATP binding cassette subfamily B member)
- RXRB (retinoid X receptor beta)
- MATN1 (matrilin 1)
- HHIPL1 (HHIP like 1)
- RIMS1 (regulating synaptic membrane exocytosis 1)
- HAUS1 (HAUS augmin like complex subunit 1)
- PGM2L1 (phosphoglucomutase 2 like 1)
- CRYBG3 (crystallin beta-gamma domain containing 3)
- CCDC158 (coiled-coil domain containing 158)
- IDUA (alpha-L-iduronidase)
- KDM6B (lysine demethylase 6B)
- SNX24 (sorting nexin 24)
- AHSP (alpha hemoglobin stabilizing protein)
- PDXDC1 (pyridoxal dependent decarboxylase domain containing 1)
- TRNP1 (TMF1 regulated nuclear protein 1)
- XKR6 (XK related 6)
- SNX29 (sorting nexin 29)
- RETREG1 (reticulophagy regulator 1)
- ATXN7L1 (ataxin 7 like 1)
- SLC39A6 (solute carrier family 39 member 6)
- SLC37A1 (solute carrier family 37 member 1)
- ALDH1L1 (aldehyde dehydrogenase 1 family member L1)
- NUDT3 (nudix hydrolase 3)
- ADAM10 (ADAM metallopeptidase domain 10)
- INPP5A (inositol polyphosphate-5-phosphatase A)
- RNF139 (ring finger protein 139)
- TMEM178B (transmembrane protein 178B)
- DNTTIP1 (deoxynucleotidyltransferase terminal interacting protein 1)
- CFD (complement factor D)
- ARMC2 (armadillo repeat containing 2)
- ANGPT2 (angiopoietin 2)
- NUDT8 (nudix hydrolase 8)
- ID1 (inhibitor of DNA binding 1)
- NFIC (nuclear factor I C)
- GREM2 (gremlin 2, DAN family BMP antagonist)
- SCGN (secretagogin, EF-hand calcium binding protein)
- ARL4A (ARF like GTPase 4A)
- FADS1 (fatty acid desaturase 1)
- PTPRO (protein tyrosine phosphatase receptor type O)
- SYCE2 (synaptonemal complex central element protein 2)
- FGFR4 (fibroblast growth factor receptor 4)
- ZNF432 (zinc finger protein 432)
- RUFY3 (RUN and FYVE domain containing 3)
- CBR4 (carbonyl reductase 4)
- UBR3 (ubiquitin protein ligase E3 component n-recognin 3)
- CCDC88A (coiled-coil and HOOK domain protein 88A)
- ADARB2 (adenosine deaminase RNA specific B2 (inactive))
- PM20D1 (peptidase M20 domain containing 1)
- DOCK3 (dedicator of cytokinesis 3)
- PCMTD1 (protein-L-isoaspartate (D-aspartate) O-methyltransferase domain containing 1)
- ANKRD18B (ankyrin repeat domain 18B)
- PPP2R2D (protein phosphatase 2 regulatory subunit Bdelta)
- TIGD2 (tigger transposable element derived 2)
- C16orf96 (chromosome 16 open reading frame 96)
- PEX14 (peroxisomal biogenesis factor 14)
- ZC3H14 (zinc finger CCCH-type containing 14)
- ADPRH (ADP-ribosylarginine hydrolase)
- NPIPB15 (nuclear pore complex interacting protein family member B15)
- MIS12 (MIS12 kinetochore complex component)
- MAP3K12 (mitogen-activated protein kinase kinase kinase 12)
- DOK1 (docking protein 1)
- RHOT2 (ras homolog family member T2)
- ERI3 (ERI1 exoribonuclease family member 3)
- FAM78B (family with sequence similarity 78 member B)
- TRIM65 (tripartite motif containing 65)
- PPIC (peptidylprolyl isomerase C)
- TMEM184C (transmembrane protein 184C)
- MAML3 (mastermind like transcriptional coactivator 3)
- ZNF429 (zinc finger protein 429)
- KCNJ13 (potassium inwardly rectifying channel subfamily J member 13)
- SAFB2 (scaffold attachment factor B2)
- IGF1R (insulin like growth factor 1 receptor)
- SLC16A9 (solute carrier family 16 member 9)
- SLC25A36 (solute carrier family 25 member 36)
- PLCB4 (phospholipase C beta 4)
- CEPT1 (choline/ethanolamine phosphotransferase 1)
- HS6ST3 (heparan sulfate 6-O-sulfotransferase 3)
